Gene list: Melphalan-12 mg/kg in CMC-Rat-Bone marrow-1d
Species: Rattus norvegicus
Database: Enrichr library DrugMatrix
Set type: genes differentially expressed in rat or human cells and tissues after a compound
Resource: https://ntp.niehs.nih.gov/drugmatrix/

Up-regulated or higher (302):
Abcb6, Abcf1, Abtb1, Acsl4, Adora3, Adrb2, Akr1a1, Alad, Amigo3, Anapc15, Anp32e, Anxa1, Arap1, ARD1, Arf5, Arhgap45, Arl4a, Arpc1a, Arrb2, Arrdc1, Atg16l1, Atosb, Atp13a1, Atp5mc3, Atp6v1a,
Atp6v1h, Baat, Bap1, Baz1b, Bnip3l, Bola1, Bpgm, Btg2, Ca2, Cabin1, Capg, Cbll1, Cbx5, Cc2d1b, Ccdc80, Ccl6, Cd37, Cdc45, Cdr2, Cdv3l1, Cggbp1, Chd3, Chst12, Clk3, Cln6,
Cma1, Cnot8, Cnppd1, Col10a1, Col9a2, Cops9, Copz1, Cotl1, Cox7a2l, Creg1, Csde1, Ctdsp1, Cuta, Cyb561a3, Dapk1, Ddx39a, Dennd4b, Dennd5a, Dhrs1, Dhrs11, Diaph1, Dnajc9, Dohh, Dpp7, Dusp2,
Eef1b2, Eif2s1, Eif2s2, Eif3g, Eif5, Erp29, Etf1, Exosc4, Exosc5, Exosc7, Faap24, Fbxo7, Fcna, Fen1, Flna, Fn3k, Fth1, Furin, Fzd5, Gadd45a, Gars1, Gata1, Gatad2b, Gbe1, Gda,
Ghdc, Git2, Gjd2, Glod5, Gnb1, Grk2, Grn, Gtf3c2, Gtpbp2, Guk1, Gusb, H1f0, Hbs1l, Hcfc1r1, Hdac1, Hmga2, Hmgb2, Hnrnpk, Hopx, Hspa8, Ibsp, Icam2, Ifrd2, Il16, Incenp,
Inhbe, Ip6k1, Isca1, Jtb, Kansl2, Kat2b, Kcna2, Kcnn4, Kel, Khk, Kif15, Kifc1, Kmt5a, Kmt5c, Lamp1, Larp4b, Lcn2, Lcp1, Ldha, Limd2, LOC366772, Lrg1, Lsp1, Macroh2a1, Maf1,
Mag, Map2k5, Mbd3, Mdc1, Med1, Med25, Mepce, Mkrn1, Mmp2, Mmp9, Mob2, Mpnd, Mpp1, Mrfap1, Mrps12, Mrps24, Mrps5, Msrb1, Mvk, Mybl2, Nap1l4, Ncln, Ndufb11, Ndufs7, Nek7,
Nfe2, Nkg7, Nlgn2, Notch1, Notch2, Npc2, Nucks1, Orm1, Pabir1, Pan3, Pbx3, Pecr, Pglyrp1, Pgm2, Pitpnb, Pitpnm1, Pklr, Plbd1, Pmvk, Polr1h, Polr2i, Pom121, Popdc2, Ppp1r18, Ppp1r9b,
Prdx2, Prkd3, Prpf3, Prph, Prpsap2, Psma4, Psmb10, Psmc2, Psmc4, Psmd13, Psmd3, Psmd4, Psme1, Psme2, Psme4, Ptpa, Ptprj, Puf60, Rab4b, Rabl6, Rassf5, Rcor1, Rfc2, RGD1563521, RGD1564906,
Rgs2, Rhog, Rilpl2, Rmi1, Rnaset2, Rnf10, Rnpep, Rpia, Rpl6, Rps10, Rps11, Rps15, Rps3a, Rps6, Rrp7a, Rsad2, RT1-DMb, S100a4, S100a9, Sae1, Sdf2l1, Septin1, Septin9, Serf2, Sert1,
Sft2d1, Shisa5, Skap2, Smad5, Smox, Spc24, Sptbn1, Srd5a3, Srsf5, Stat3, Stk10, Stt3b, Synj1, Tacr1, Tagln2, Taldo1, Tbca, Tbce, Tgfbr1, Tmcc2, Tmem14c, Tmem223, Tmem254, Tmem256, Tor1aip1,
Tpcn1, Tprg1l, Trappc1, Trappc2l, Trim27, Tsc22d4, Ttyh3, Tubb4b, Txn1, Txnip, Tyrobp, Ube2b, Ubqln4, Ubr4, Ubxn6, Ucp2, Unc93b1, Urod, Use1, Vps51, Vsir, Wbp2, Xpo7, Ypel3, Ypel4,
Ywhah, Zc3h7a

Down-regulated or lower (298):
Abcb10, Abi1, Acp5, Acta1, Acta2, Aif1, Akap17a, Alas2, Alox15, Anapc11, Ankrd13c, Ap2m1, Apoe, Arf4, Arhgef18, Arid2, Arl2bp, Arpc1b, Asb6, Atg12, Atp1b3, Atp5mf, Atp5pb, Atp5po, Atp6v0b,
B3GNT1, Babam2, Banf1, Blk, Bloc1s2, C17h6orf62-ps1, C1qa, C1qb, C1qbp, C1qc, Calm2, Casp2, Cd36, Cd48, Cd53, Cd63, Cd74, Cdc25b, Cdc42, Cdh1, Cdip1, Cdk11bl1, Cdkn2c, Cfl1, Chchd3,
Cib1, Cic, Cisd1, Ckm, Cltc, Cmss1, Cmtm7, Cnp, Col1a1, Copa, Cops4, Coq7, Cox7b, Cr1l, Csrp1, Ctsz, Cxcl12, Cxxc5, Cycs, Dazap1, Ddx27, Dek, Dhx38, Dnase1l3, Dnmt1,
Dstn, Dynll1, Ece1, Eef1e1, Eef1g, Eif4a1, Eif4e2, Emb, Ewsr1, Fam120a, Fam174a, Fam98a, Fcgrt, Fech, Fgl2, Fhl1, Gabarap, Gclc, Glcci1, Glul, Gpnmb, Gpsm3, Gripap1, Gspt1, Gstp1,
H2az2, Haus4, Hck, Hddc2, Hemgn, HIAT1, Hip1r, Hipk1, Hmbs, Hmgb1, Hnrnpa1, Hnrnpf, Hnrnpm, Hp, Hprt1, Hsbp1, Hypk, Igfbp5, Il2rg, Ilk, Irf9, Itm2c, Itpa, Kansl1l, Klc1,
Pnp, Lbr, Ldhal1, Lgals1, Lig4, Llph-ps1, Lsm14a, Lsm5, Luc7l2, Lypla2, Lyz2, Mavs, Mcpt1, Mgmt, Mif, Minpp1, Mki67, Mmp14, Mrpl28, Msl2, Mta2, Mtarc2, Mthfd2, Myadm, Myh9,
Myl11, Ncoa1, Ndufa3, Ndufa5, Ndufb7, Nedd4, Nedd8, Nme1, Nnt, Npy, Nsun2, Nudt16l1, Nufip1, Nup210, Ola1, Osbpl9, Ostf1, P4hb, Pacc1, Park7, Pcbp1, Pcna, Pcolce, Pcyt1a, Pdia3,
Pdlim1, Pkib, Plac8, Pld2, Plrg1, Pmpca, Pnrc2, Ppp1cb, Ppp1cc, Ppp2r1b, Prg2, Prps1, Prr13, Psma1, Psma2, Psmb4, Psmb7, Psmd2, Ptpn11, Pts, Pum3, Rab11b, Rab6a, Racgap1, Rack1,
Raly, Ran, Rb1, Rbbp7, Rbis, Rbm39, Rbm8a, RBMXRT, Rexo2, Rfc1, RGD1561181, Rnf7, Rnps1, Rpl10, Rpl10a, Rpl12, Rpl13a, Rpl23, Rpl29, Rpl32, Rpl35a, Rps17, Rps19, Rps5, Rps7-ps20,
Rps8, Rpsa, Rraga, RT1-Da, Saal1, Sap18, Sbk1, Sdcbp, Sdhd, Sec23b, Selenof, Selenop, Selenow, Septin5, Serbp1, Sf3b2, Sfpq, Slc25a3, Slc6a18, Smarcc1, Smim14, Snrpb, Snrpel1, Snx3, Snx5,
Son, Sparc, Sparcl1, Spns1, Srsf11, St3gal5, Stmn1, Sub1, Sugp2, Sumo3, Syvn1, Tcp1, Tfrc, Tgoln2, Thada, Thap3, Timm8a1, Tlnrd1, Tmed2, Tmed9, Tmem134, Tnc, Tnf, Tnni2, Tpm2,
Tpm4, Trak2, Tram1, Trappc13, Tsen34, Tspan3, Tuba1b, Ube2j2, Ubl3, Uqcrh, Vdac2, Vdac3, Vps72, Vwf, Wbp1l, Xpo1, Ybx1, Ybx3, Ywhae, Zfp330, Zfp36l2, Zfp868, Zmat2
